Gene list: melatonin-6293
Species: Homo sapiens
Database: Harmonizome dataset CMAP Signatures of Differentially Expressed Genes for Small Molecules
Set type: small molecule perturbation
Association: gene-small molecule associations by differential expression of gene following small molecule perturbation
Measurement: gene expression by microarray

Increased expression (98):
ACSM3, AKR1C1, AP1M2, ATG10, BAIAP3, CACNA2D1, CASP10, CD58, CDKN2D, CEACAM3, CEP162, CFAP69, CLDN1, COPA, CRTC1, CRYBG2, CYP2D6, CYP3A5, DDN, DOCK9, DRC3, DTX2, DTX2P1-UPK3BP1-PMS2P11, ESR1, ETNK2,
FCMR, GAD1, GLDC, GLI2, GOLGA1, GPR15, GRIP2, GTF2I, H4C6, HGFAC, HIPK3, HLA-DPA1, HNMT, HOXB5, HOXD1, IFNA14, IKBKE, INHBC, IRF4, ITGA4, JPT2, KCNAB1, KCNJ2, KCNS3, KIR2DS1,
LAMA4, LAMB4, LPAR3, LTC4S, MATN1, MLLT3, MST1, NDUFA2, NME5, NT5M, NTSR1, OSMR, PCNX1, PHLDB1, PI4K2A, PICALM, PIGQ, PLA2G2A, PLA2G6, POU4F1, PSG11, PTPRU, RARG, RGS12, RHOT2,
RPP25, RREB1, SEMA7A, SIRT5, SLC25A30, SNAPC5, STMN4, STUM, SUGP1, TAOK2, TBX5, TBXA2R, TCN1, TMEM131L, TOP3B, TRADD, UBXN1, WIZ, WWOX, ZC2HC1C, ZNF44, ZNF516, ZNF528

Decreased expression (98):
- ABI3BP (ABI family member 3 binding protein)
- AGR2 (anterior gradient 2, protein disulphide isomerase family member)
- ARID3B (AT-rich interaction domain 3B)
- ARRB2 (arrestin beta 2)
- ASB13 (ankyrin repeat and SOCS box containing 13)
- B3GAT3 (beta-1,3-glucuronyltransferase 3)
- BAHD1 (bromo adjacent homology domain containing 1)
- BATF3 (basic leucine zipper ATF-like transcription factor 3)
- BDH1 (3-hydroxybutyrate dehydrogenase 1)
- BIK (BCL2 interacting killer)
- BOLA1 (bolA family member 1)
- BTF3P12 (basic transcription factor 3 pseudogene 12)
- C5 (complement C5)
- CCDC85C (coiled-coil domain containing 85C)
- CCS (copper chaperone for superoxide dismutase)
- CHEK2 (checkpoint kinase 2)
- CHMP6 (charged multivesicular body protein 6)
- CHPF (chondroitin polymerizing factor)
- CPA4 (carboxypeptidase A4)
- DAPP1 (dual adaptor of phosphotyrosine and 3-phosphoinositides 1)
- DHX35 (DEAH-box helicase 35)
- DRC8 (dynein regulatory complex subunit 8)
- EN2 (engrailed homeobox 2)
- FBXL4 (F-box and leucine rich repeat protein 4)
- FCGRT (Fc gamma receptor and transporter)
- FPGS (folylpolyglutamate synthase)
- FURIN (furin, paired basic amino acid cleaving enzyme)
- GAL3ST4 (galactose-3-O-sulfotransferase 4)
- GNAZ (G protein subunit alpha z)
- GNG4 (G protein subunit gamma 4)
- GPR176 (G protein-coupled receptor 176)
- GUSBP3 (GUSB pseudogene 3)
- H2AC17 (H2A clustered histone 17)
- H2AC18 (H2A clustered histone 18)
- H3C8 (H3 clustered histone 8)
- HIKESHI (heat shock protein nuclear import factor hikeshi)
- HMOX1 (heme oxygenase 1)
- IFNAR1 (interferon alpha and beta receptor subunit 1)
- IGFLR1 (IGF like family receptor 1)
- IRF9 (interferon regulatory factor 9)
- KDM4D (lysine demethylase 4D)
- KLK5 (kallikrein related peptidase 5)
- LGALS3BP (galectin 3 binding protein)
- MAFG (MAF bZIP transcription factor G)
- MAPK3 (mitogen-activated protein kinase 3)
- MAST3 (microtubule associated serine/threonine kinase 3)
- MCOLN1 (mucolipin TRP cation channel 1)
- MED15 (mediator complex subunit 15)
- METTL2B (methyltransferase 2B, tRNA N3-cytidine)
- MITF (melanocyte inducing transcription factor)
- MYL5 (myosin light chain 5)
- MYO1D (myosin ID)
- NR1H3 (nuclear receptor subfamily 1 group H member 3)
- ONECUT2 (one cut homeobox 2)
- OR7E47P (olfactory receptor family 7 subfamily E member 47 pseudogene)
- PC (pyruvate carboxylase)
- PCDHGB5 (protocadherin gamma subfamily B, 5)
- PCYT2 (phosphate cytidylyltransferase 2, ethanolamine)
- PDE12 (phosphodiesterase 12)
- PDGFRL (platelet derived growth factor receptor like)
- PDIA3 (protein disulfide isomerase family A member 3)
- PIAS3 (protein inhibitor of activated STAT 3)
- PLSCR4 (phospholipid scramblase 4)
- POLR1B (RNA polymerase I subunit B)
- PRKCD (protein kinase C delta)
- PRR14L (proline rich 14 like)
- PRR3 (proline rich 3)
- PRR7 (proline rich 7, synaptic)
- PYGB (glycogen phosphorylase B)
- RASA2 (RAS p21 protein activator 2)
- RBM42 (RNA binding motif protein 42)
- RHBDF2 (rhomboid 5 homolog 2)
- RNH1 (ribonuclease/angiogenin inhibitor 1)
- RWDD3 (RWD domain containing 3)
- S100A14 (S100 calcium binding protein A14)
- SH2B2 (SH2B adaptor protein 2)
- SH3TC2 (SH3 domain and tetratricopeptide repeats 2)
- SLC17A5 (solute carrier family 17 member 5)
- SLC25A10 (solute carrier family 25 member 10)
- SMG1 (SMG1 nonsense mediated mRNA decay associated PI3K related kinase)
- SNX16 (sorting nexin 16)
- SPATA2L (spermatogenesis associated 2 like)
- SUZ12P1 (SUZ12 pseudogene 1)
- TANC2 (tetratricopeptide repeat, ankyrin repeat and coiled-coil containing 2)
- TEAD1 (TEA domain transcription factor 1)
- TEDC2 (tubulin epsilon and delta complex 2)
- TENM4 (teneurin transmembrane protein 4)
- THBS3 (thrombospondin 3)
- TIMM50 (translocase of inner mitochondrial membrane 50)
- TNKS2 (tankyrase 2)
- TUBA3C (tubulin alpha 3c)
- UQCC1 (ubiquinol-cytochrome c reductase complex assembly factor 1)
- VEGFB (vascular endothelial growth factor B)
- YJU2 (YJU2 splicing factor homolog)
- ZNF177 (zinc finger protein 177)
- ZNF197 (zinc finger protein 197)
- ZNF253 (zinc finger protein 253)
- ZNF611 (zinc finger protein 611)
